# Global Naive Asc Post-Activation GSE120928 1

Organism: Mus musculus
Source: Enrichr library RNAseq Automatic GEO Signatures Mouse
Set type: genes differentially expressed between conditions of a GEO RNA-seq study

Up-regulated or higher (250):
Zbtb38 Pim2 Cd69 Resf1 Rrad Trim28 Rpl13 Hspd1 Ets2 Hspa5 Rbbp8 Rela Tnfaip3 Prdx6 Tagap B4galt1 Relb Zfand2a Rbm25 Erbin RP24-560O24.2 Morf4l2 Pik3ip1 Fos Fam13b
Nfkbiz Grap Sf3b1 Crbn Ier5 Hspa4 Tnfrsf18 Gm10052 Sos1 Tnfrsf4 Cd82 Yars1 Gtf2ird1 Got1 Dnaja1 Srrm1 Nr1d2 Rpl4 Srsf11 Gpnmb Nfkbid Ppp1r16b Hnrnpdl Rps2 Ramp3
Tra2a Eef2 Ilf3 mt-Nd5 Hsp90ab1 Dusp5 Las1l Sik1 Sh2d2a 2610005L07Rik Pde7a Flcn Bhlhe40 Rpl9 Ncoa3 Odc1 Sod1 Btg1 Cipc Rundc3b Pias2 Cdk11b Slc25a38 Rps18 Cars1
Strn4 Csrnp1 H2-Q6 Ubc Eif1 Jak2 Fth1 Kidins220 Ccdc126 Pnrc1 Rpsa-ps10 mt-Nd1 Khdrbs1 Bcl2l11 Apba3 Reps1 Cnbp Gbp4 Pip5k1a Ubb Atf4 Rbm39 Jun Dgat1 Stat5a
Gdpd3 Xbp1 Rgs10 Chd2 Tnfrsf1b Zc3h15 Kdm2b Abi1 Rpl7a Rpl12 Bag3 Snx18 Ip6k1 Gm29216 Tut4 Slc25a3 mt-Co1 Skil Clic4 Nfkbia Rps5 mt-Nd2 Hsp90aa1 Nfkb1 Ccr7
Bcl2l1 Itk Rpl3 Ddit3 Stk17b Kif1b Ifit1 Hspa8 Zfas1 Eif2ak3 Mtrnr2l7 Rps3 Noct Gadd45b Slc38a6 Nars1 Srsf7 Il4ra Hspa1a Slc3a2 Satb1 Hsph1 Tigit Xpo1 Rabggtb
Tgif1 Rpsa Dusp1 Rps19 Hivep1 Ifrd1 Tra2b Rbm7 Filip1l Vgll4 Snx5 Zhx2 Rpl22l1 Tnfrsf23 Vps37b Rgs2 Phlpp1 Neurl3 Clk1 Zeb1 Hnrnpu Rel Ppp1r15a Eef1g Rgs1
Ptp4a2 Dnajb1 H2-K1 H2-Q7 Samhd1 Pim1 Rnf125 Bbc3 Eif5 Gramd1a Ftl1 Nxf1 Ubqln1 Junb Nfe2l2 Zfp52 Cblb Wsb1 Phgdh Nr4a1 Tmem64 Cxcl10 Gbp9 Slc38a2 Kmt2a
Sidt2 Matr3 Fosl2 Aldoa Dusp10 Nup98 Gramd2b Rnf19b mt-Co3 mt-Nd6 Tnfrsf26 Gm21092 Ythdc1 Mars1 Camk4 Srsf3 Lad1 Ccdc117 Stat5b Aars1 Fam107b Nfkb2 Abcb1a mt-Nd4 Fhip2a
Orc4 mt-Co2 Traf1 Dock10 Pkp4 Sars1 P2ry10 Atg16l2 Gm28437 Rpl10a Tbc1d30 Ptp4a1 Fyb1 Per1 Pde4d Gpr171 Hspe1 Crem Eif3a Rpl13a Dtx4 Abcb1b Luc7l Trp53inp1 Ssh2

Down-regulated or lower (249):
Gm20696, Gucd1, Smarcc2, Akna, Ly6c1, H2-Ob, Rassf5, Cd79a, Ifi213, Pdcd4, Ncln, H2-Ab1, Golm1, Add1, Gpd1l, Sell, Acss1, Trbc1, Ppm1h, Ogt, Bambi-ps1, Itgal, Ms4a1, Ifi208, Cyth4,
Klf2, Selenop, Cd22, Vrk3, Frmd8, Ddx5, Bin2, Cmtm6, Rassf2, Cd4, Cd81, Arhgap1, Slc25a45, Mboat7, Gm11346, Sike1, Stk38, Mtss1, Rin3, Cd79b, Coro1a, Gvin3, Slamf6, Rsrp1, F2rl1,
Arap1, Scp2, Slfn1, Dag1, Gm2a, S100a10, Sesn1, Synj2, Cd9, Cdc42se1, Cnn2, Gimap3, Tubb4b, Ldlrap1, Ttyh3, Pdlim4, Klf13, Slc12a7, H2-Eb1, H2-Aa, Slc17a9, Gltp, Ndrg3, Tet3, Atp2a3,
Kcnn4, Tmc8, Rflnb, Klf3, Anxa6, Tmsb10, Apoe, Lbr, Cd74, Zyx, Rac2, Pde2a, Wdr1, Apobec3, Klhl6, Setx, Ets1, Cbx7, Cd27, Selplg, Cep250, Ubald1, Septin1, Tuba1b, Mgst2,
Sp100, Tuba1a, Mrtfa, Cd7, Il7r, Pycard, Atp1b1, Septin9, Ms4a4b, Atp1b3, Arhgap45, Iglc3, Btg2, Flna, Hvcn1, Smim14, Cd96, Rps6ka1, Pfn1, Trbc2, Plekhg2, Cd55, Atf7ip, Ube2d2a, Slc28a2,
Lsp1, Cdipt, Bcl11b, Serinc3, Arhgap15, Dapl1, Itgb7, Prkd2, Psmb8, Bcl2, Dennd1c, Vsir, Trim35, Leng8, Fcmr, Acp5, Fam78a, Ppp1r18, Cd37, Hexb, Txk, Ighm, Sh2d3c, Blnk, Tuba1c,
Shisa5, Slc28a2b, Il6ra, Adgre5, Spn, Asap1, Actg1, Gnai2, Arhgef18, Cirbp, Dck, S1pr1, Pitpnc1, Tagln2, Dock2, Thy1, Ppia, Lef1, Ywhaq, Arhgap4, Pecam1, Ctsd, Adcy7, Tubb2a, Plec,
AC149090.1, Tbxa2r, Elmo1, Igkc, Ablim1, S1pr4, Bcl9l, Lipa, Psap, Ccs, Cnp, Tsnax, H2-T23, Tec, Ucp2, AI467606, Emp3, Kcnab2, Rasgrp2, Cdc25b, Tln1, Ighd, Itga4, Ass1, Mturn,
Cd3e, Entrep3, Gm20605, Dpysl2, Fxyd5, Add3, Ptprcap, Tmem71, Tmsb4x, Kbtbd11, Ctse, Ms4a6b, Actb, Stim1, Rcsd1, Arhgef1, Tmem50a, Cfl1, Sidt1, Fmnl1, Cybb, Tbc1d10c, Flot2, Orai2, Cd3g,
Macf1, Ppp1ca, Crip1, Tspan32, Iglc2, Tmc6, Arhgdib, Cyria, Arhgap9, Stmn1, Chtf8, Myl6, Cd52, Madd, Lfng, Spib, Cd47, Ripor2, Cotl1, Tcf7, Trib2, Pik3r5, Kif21b, Traf3ip3

Study: GSE120928
